Organism: Homo sapiens
Source: Enrichr library Drug Perturbations from GEO 2014 (part 2 of 2)
Set type: genes differentially expressed after treatment with a drug or compound
Resource: http://www.ncbi.nlm.nih.gov/geo/

Up-regulated or higher, continued:
MTNR1A, MTOR, MTPAP, MTR, MTREX, MTRR, MTSS1, MTX2, MUC21, MUM1, MVB12A, MVB12B, MVD, MVK, MVP, MXRA7, MXRA8, MYADM, MYBBP1A, MYBPC1, MYC, MYCBP2, MYEOV, MYG1, MYH9,
MYL10, MYL3, MYL6B, MYL9, MYO10, MYO18B, MYO19, MYO1B, MYO1F, MYO1H, MYO5A, MYO5B, MYO5C, MYO6, MYO7B, MYO9A, MYOF, MYOZ2, MYRF, MZT1, MZT2A, N4BP2L2, NAA15, NAA16, NAA20,
NAA25, NAA35, NAA50, NACA4P, NACC1, NADK, NAE1, NAGPA, NALF1, NAMPT, NANP, NAP1L3, NAPEPLD, NAPRT, NARS1, NARS2, NASP, NAT10, NAT16, NAV1, NAV2, NAV3, NAXE, NBAS, NBEA,
NBEAL2, NBN, NBPF10, NBPF11, NBPF14, NBPF3, NBPF9, NCALD, NCAM1, NCAPD2, NCAPD3, NCAPG, NCAPH, NCBP2, NCEH1, NCF1, NCK1, NCK2, NCKAP1, NCKIPSD, NCOA1, NCOA2, NCOA3, NCOA5, NCOA6,
NCOA7, NCOR1, NCOR2, NCS1, NDC1, NDC80, NDFIP1, NDFIP2, NDRG3, NDST1, NDUFA10, NDUFA12, NDUFA3, NDUFA8, NDUFA9, NDUFAB1, NDUFAF2, NDUFAF4, NDUFAF5, NDUFAF6, NDUFB10, NDUFB4, NDUFB8, NDUFS1, NDUFS2,
NDUFS4, NDUFS5, NDUFV2, NDUFV3, NECTIN1, NECTIN4, NEDD4, NEDD4L, NEGR1, NEIL2, NEIL3, NEK2, NEK3, NEK6, NELFA, NELFB, NELFCD, NEMF, NET1, NETO1, NEXN, NFATC1, NFE2L3, NFIA, NFIB,
NFIC, NFIX, NFKB1, NFKBIA, NFKBIB, NFKBIL1, NFKBIZ, NFS1, NFX1, NFYC, NGEF, NGFR, NGLY1, NHERF2, NHLRC1, NHLRC3, NHP2, NHS, NHSL3, NIBAN1, NIBAN2, NICN1, NIM1K, NIN, NINJ1,
NIPA1, NIPBL, NIPSNAP1, NIPSNAP2, NIPSNAP3A, NIT2, NKX2-4, NKX6-3, NLE1, NLGN1, NLGN4X, NLK, NLN, NLRP1, NLRP11, NLRP3, NME1, NME1-NME2, NME2, NME3, NME4, NME6, NME7, NMI, NMNAT2,
NMNAT3, NMU, NNT, NOB1, NOC3L, NOC4L, NOD1, NOG, NOL12, NOL7, NOL8, NOLC1, NONO, NOP10, NOP16, NOP53, NOP58, NOTCH2, NOTCH3, NOXA1, NPAS2, NPC1, NPDC1, NPEPPS, NPFFR2,
NPHP1, NPHP4, NPM1, NPM3, NPPC, NPR1, NPRL2, NPRL3, NPSR1, NPY5R, NR2C1, NR2F2, NR3C2, NRAP, NRBP1, NRCAM, NRDC, NRDE2, NREP, NRG1, NRG2, NRM, NRP1, NRROS, NRTN,
NSD2, NSD3, NSFL1C, NSMAF, NSMCE1, NSMCE2, NSMCE4A, NSRP1, NSUN2, NSUN4, NT5C, NT5C2, NT5C3B, NT5DC2, NT5E, NTAQ1, NTHL1, NTM, NTMT1, NTN1, NTPCR, NUDCD1, NUDCD2, NUDCD3, NUDT1,
NUDT14, NUDT15, NUDT17, NUDT19, NUDT2, NUDT21, NUDT3, NUDT5, NUDT6, NUDT8, NUDT9, NUF2, NUFIP1, NUMA1, NUP153, NUP155, NUP160, NUP205, NUP210, NUP214, NUP37, NUP62, NUP85, NUP93, NUP98,
NUPR1, NUS1, NUTF2, NXF3, NXN, NXNL2, NXPH2, OAS1, OBSCN, OCEL1, OCRL, ODAD2, ODF2L, OGFOD3, OGFR, OGG1, OGN, OGT, OLA1, OMA1, OPA1, OPA3, OPHN1, OPLAH, OPRM1,
OR10A3, OR10C1, OR10G9, OR10H4, OR14I1, OR2A20P, OR2L2, OR2L3, OR2L8, OR2M5, OR2W5, OR2Y1, OR4A15, OR4B1, OR4M1, OR52E4, OR52E8, OR52H1, OR52I1, OR52N5, OR5A2, OR5B2, OR5B3, OR5D18, OR5K2,
OR6B1, OR6C3, OR8H3, ORAI3, ORC3, ORC5, OSBPL10, OSBPL1A, OSBPL3, OSBPL5, OSBPL7, OSBPL8, OSGEP, OSGEPL1, OSTC, OSTCP2, OTUD6B, OXCT1, OXCT1-AS1, OXER1, OXNAD1, OXSR1, P2RX5, P2RX6P, P2RY2,
P3H4, PA2G4, PABPC1, PABPC3, PABPC4, PACC1, PACRG, PACS1, PACS2, PACSIN3, PADI3, PADI4, PAFAH1B1, PAFAH1B3, PAG1, PAICS, PAK1, PAK1IP1, PAK2, PAK4, PALM, PALM2AKAP2, PALS1, PALS2, PAM,
PAN3, PANK2, PANX2, PAOX, PAPOLA, PAPPA, PAQR5, PARD3, PARD6A, PARD6G, PARL, PARN, PARP1, PARP16, PARP2, PARP3, PARP4, PARPBP, PARVB, PATJ, PATL1, PATZ1, PAXX, PBK, PBOV1,
PBX2, PBX4, PCBD1, PCBP2, PCBP4, PCCA, PCCB, PCDH15, PCDHA5, PCDHAC2, PCDHB10, PCDHB13, PCDHB16, PCDHGA10, PCDHGA3, PCDHGA7, PCDHGB1, PCIF1, PCM1, PCMT1, PCMTD2, PCNX1, PCNX2, PCNX4, PCOLCE,
PCSK9, PCYT2, PDCD10, PDCD2, PDCD2L, PDCD5, PDCD6IP, PDE1C, PDE2A, PDE3B, PDE4A, PDE4B, PDE4D, PDE7B, PDE8A, PDF, PDGFB, PDGFC, PDGFD, PDGFRL, PDHA1, PDIA4, PDIA5, PDIK1L, PDK1,
PDK3, PDLIM1, PDLIM2, PDLIM7, PDP2, PDS5B, PDSS1, PDXK, PDZD2, PDZD8, PEAR1, PEBP1, PECR, PELI3, PEMT, PERP, PEX14, PEX2, PEX26, PEX7, PFAS, PFDN2, PFDN5, PFDN6, PFKL,
PFKM, PFKP, PFN1, PFN2, PGAM1, PGAM4, PGAM5, PGAP2, PGBD1, PGGHG, PGK1, PGLS, PGM1, PGM5, PGP, PGPEP1, PGS1, PHACTR1, PHACTR2, PHB2, PHC2, PHEX, PHF1, PHF10, PHF11,
PHF14, PHF19, PHF2, PHF20, PHF21A, PHF3, PHF6, PHGDH, PHIP, PHKA1, PHKB, PHLDA1, PHLDA3, PHLDB2, PHLPP1, PHTF1, PHYHD1, PHYKPL, PI4KA, PIAS2, PIAS3, PIBF1, PICALM, PID1, PIERCE1,
PIF1, PIGA, PIGB, PIGF, PIGL, PIGO, PIGR, PIGU, PIGW, PIGY, PIK3C3, PIK3CB, PIK3CD, PIK3CG, PIK3R2, PINX1, PIP4K2A, PIP4P2, PIR, PITPNB, PITPNC1, PITPNM1, PITX1, PIWIL1, PJA2,
PKDREJ, PKIG, PKN1, PKN2, PKP3, PKP4, PLA2G2C, PLAA, PLAAT1, PLAAT3, PLAC1, PLAC4, PLAC8, PLAG1, PLAT, PLAU, PLAUR, PLCG2, PLCH1, PLCH2, PLCL2, PLCXD1, PLD1, PLD2, PLD5,
PLD6, PLEC, PLEK2, PLEKHA2, PLEKHA5, PLEKHB2, PLEKHF1, PLEKHM2, PLEKHM3, PLGLA, PLGRKT, PLK1, PLLP, PLOD1, PLP2, PLPP2, PLPP3, PLPPR2, PLS1, PLS3, PLSCR1, PLSCR3, PLXNA1, PLXNA2, PLXNB2,
PLXNB3, PM20D1, PMEPA1, PMP22, PMPCB, PMS1, PNISR, PNKD, PNMA2, PNMA8A, PNN, PNPLA6, PODXL, POFUT1, POFUT3, POGK, POGLUT1, POGLUT3, POLA1, POLD2, POLK, POLM, POLQ, POLR1A, POLR1B,
POLR1F, POLR1H, POLR2I, POLR3B, POLR3G, POLR3H, POLRMT, POMK, POMT1, POP4, POPDC3, PORCN, POT1, POTED, POU2F2, PPA1, PPA2, PPAN-P2RY11, PPARG, PPARGC1A, PPARGC1B, PPBP, PPFIA1, PPFIA4, PPFIBP1,
PPIB, PPIC, PPIH, PPIL1, PPM1A, PPM1F, PPM1H, PPOX, PPP1CB, PPP1CC, PPP1R10, PPP1R12A, PPP1R12B, PPP1R14B, PPP1R15B, PPP1R26, PPP1R27, PPP1R35, PPP1R3D, PPP1R9A, PPP2R1A, PPP2R2A, PPP2R3A, PPP2R3B, PPP2R5C,
PPP3CA, PPP3CC, PPP4R1, PPP4R1L, PPP4R3A, PPP4R4, PPP6R2, PPP6R3, PPRC1, PPT1, PPT2, PRAMEF7, PRC1, PRDM1, PRDM4, PRDX3, PRELID1, PRELID2, PRELID3B, PREP, PRICKLE2, PRIMPOL, PRKAA1, PRKAG1, PRKAG2,
PRKAR2A, PRKCA, PRKCD, PRKCE, PRKCI, PRKCQ, PRKCZ, PRKDC, PRKX, PRMT1, PRMT2, PRMT2IP, PRMT3, PRMT5, PRMT7, PROCR, PROM2, PRORP, PROS1, PROSER2, PROSER3, PRPF31, PRPF39, PRPF40B, PRPF8,
PRR11, PRR4, PRR5, PRRC1, PRRC2A, PRRC2C, PRRG1, PRSS23, PRSS3P2, PRTFDC1, PRTG, PRXL2A, PRXL2C, PSAT1, PSD3, PSEN2, PSIP1, PSKH2, PSMA1, PSMA4, PSMA8, PSMB1, PSMB8, PSMB9, PSMC1,
PSMC4, PSMD1, PSMD11, PSMD14, PSMD3, PSMD7, PSME1, PSME3, PSME4, PSMG1, PSMG2, PSMG3, PSPH, PSRC1, PSTK, PSTPIP2, PTBP1, PTBP2, PTBP3, PTEN, PTGES, PTGES2, PTGES3, PTGES3L-AARSD1, PTGFRN,
PTH1R, PTK2, PTK2B, PTK6, PTK7, PTMA, PTOV1, PTP4A3, PTPA, PTPN11, PTPN12, PTPN13, PTPN14, PTPN2, PTPN20, PTPN21, PTPN22, PTPN3, PTPN4, PTPN9, PTPRA, PTPRE, PTPRF, PTPRG, PTPRJ,
PTPRK, PTPRM, PTPRT, PTPRU, PTRH1, PTTG1IP, PTX3, PUDP, PUM1, PUM2, PUM3, PUS1, PUS10, PUS3, PUS7, PUS7L, PUSL1, PVR, PWP1, PWP2, PWWP2B, PWWP3B, PXDC1, PXDN, PXMP2,
PXN, PXYLP1, PYCARD, PYCR1, PYGB, PYGL, PYM1, QDPR, QKI, QTGAL, QTMAN, QTRT2, R3HCC1, R3HDM1, R3HDM2, R3HDM4, RAB11B, RAB13, RAB14, RAB15, RAB1B, RAB20, RAB26, RAB27A, RAB27B,
RAB2A, RAB31, RAB38, RAB3GAP1, RAB3IL1, RAB3IP, RAB40B, RAB40C, RAB4A, RAB5A, RAB6A, RABGAP1, RABGAP1L, RABGGTA, RABGGTB, RAC2, RAC3, RACGAP1, RACK1, RAD17, RAD18, RAD21, RAD23A, RAD23B, RAD50,
RAD51B, RAD51D, RAD54B, RAI1, RAI14, RALB, RALBP1, RALGAPA1, RALGAPB, RALGDS, RALGPS2, RAMP1, RANBP2, RANBP6, RAP1A, RAP1GAP2, RAP1GDS1, RAP2B, RAPGEF1, RAPGEF6, RAPH1, RARA, RARS1, RASA1, RASA2,
RASA3, RASAL2, RASSF2, RASSF4, RASSF5, RAX, RBBP6, RBBP8, RBBP9, RBFA, RBFOX2, RBIS, RBL1, RBL2, RBM10, RBM14, RBM18, RBM25, RBM26, RBM28, RBM3, RBM39, RBM43, RBM6, RBMS1,
RBMS3, RBMX, RBMX2, RBMXL1, RBMY2FP, RBPJ, RCC1, RCCD1, RCHY1, RCL1, RCN1, RDH13, REC8, REEP5, REEP6, REL, RELA, RELT, REP15, REPIN1, RERG-AS1, RET, RETREG1, REV1, REXO2,
RFESD, RFFL, RFK, RFNG, RFTN1, RFX7, RFXANK, RGL1, RGL3, RGMA, RGMB, RGS10, RGS12, RGS19, RGS3, RGS8, RGS9BP, RHBDF2, RHCE, RHD, RHOA, RHOBTB2, RHOJ, RHOT1, RHOT2,
RHPN1, RHPN2, RILP, RILPL1, RILPL2, RIMBP3, RIMS2, RIMS3, RIN2, RIN3, RIOK1, RIOK2, RIOX2, RIPK3, RIPK4, RIPOR1, RIT1, RMDN1, RMND1, RMP64, RNASE9, RNASEH1, RNASEH2B, RNASEH2C, RNF10,
RNF126, RNF126P1, RNF135, RNF138, RNF14, RNF144B, RNF149, RNF166, RNF187, RNF2, RNF20, RNF214, RNF216, RNF220, RNF39, RNF43, RNF7, RNF8, RNFT2, RNGTT, RNLS, RNPEPL1, RNPS1, RNU6ATAC, RO60,
ROBO1, ROBO2, ROBO4, ROCK2, ROGDI, ROR1, RP1L1, RP9, RPE, RPF2, RPGR, RPH3AL, RPL10, RPL11, RPL13, RPL13P5, RPL14, RPL17, RPL18, RPL18A, RPL19, RPL21, RPL22, RPL22L1, RPL23,
RPL26L1, RPL27, RPL27A, RPL3, RPL31, RPL35A, RPL36, RPL36A, RPL37A, RPL4, RPL41, RPL5, RPL6, RPL7, RPL7L1, RPL9, RPLP0, RPP40, RPPH1, RPRD1A, RPRD2, RPS10, RPS14, RPS15, RPS15A,
RPS16, RPS17, RPS18, RPS19BP1, RPS21, RPS23, RPS24, RPS25, RPS26, RPS26P11, RPS27A, RPS27L, RPS3, RPS3A, RPS4X, RPS5, RPS6, RPS6KA2, RPS6KA3, RPS6KA4, RPS6KC1, RPS7, RPS9, RPSA, RPTOR,
RPUSD1, RPUSD3, RPUSD4, RRAGB, RRAGD, RRAS2, RRBP1, RRP15, RRP1B, RRP7A, RRS1, RSAD1, RSBN1, RSF1, RSPH10B, RSRC1, RSU1, RTCA, RTCB, RTEL1, RTF1, RTL6, RTL8A, RTN1, RTN2,
RTN4, RTN4IP1, RTN4RL2, RTP1, RUFY1, RUFY2, RUFY3, RUMY4, RUNX1, RUNX2, RUSF1, RUVBL1, RUVBL2, RWDD1, RWDD4, RXRA, RYK, S100A16, S100A2, S100A3, S100A4, S100A7P3, SAAL1, SAC3D1, SACK1E,
SACK1F, SACM1L, SACS, SAGE1, SAMD10, SAMD12, SAMD12-AS1, SAMD13, SAMD4A, SAMD4B, SAMM50, SAPCD1, SAR1B, SARDH, SARS2, SASH1, SASS6, SAT2, SATB1, SAYSD1, SBF2, SBNO2, SCAI, SCAMP1, SCAP,
SCAPER, SCARA3, SCARF2, SCARNA9, SCD, SCFD2, SCGB1D1, SCLT1, SCMH1, SCML1, SCML2, SCN10A, SCN1B, SCN5A, SCP2, SCRIB, SCRN2, SCYL1, SDCCAG8, SDF2L1, SDHA, SDHAF3, SDHAF4, SDHAP1, SDHB,
SDHC, SEC11A, SEC14L1, SEC22A, SEC22B, SEC22C, SEC23A, SEC23IP, SEC24A, SEC24B, SEC24D, SEC31A, SEC31B, SEC61G, SEC62, SEC63, SEH1L, SEL1L, SELENON, SELENOO, SEM1, SEMA3A, SEMA3B, SEMA3C, SEMA3F,
SEMA4B, SEMA4C, SEMA4D, SEMA4F, SEMA4G, SEMA6A, SEMA6B, SENP3, SENP6, SENP7, SEPHS1, SEPTIN2, SEPTIN6, SEPTIN7, SEPTIN9, SERBP1, SERF1A, SERGEF, SERINC2, SERINC3, SERPINA4, SERPINB6, SERPINE1, SERTAD3, SERTAD4,
SET, SETBP1, SETD1A, SETD2, SETD3, SETDB1, SF1, SF3B3, SF3B6, SFI1, SFPQ, SFSWAP, SFT2D1, SFXN1, SFXN3, SFXN4, SGK2, SGMS1, SGO1, SGPL1, SGSH, SGSM2, SGSM3, SH2B1, SH2B2,
SH2D3C, SH3BGRL, SH3GLB1, SH3KBP1, SH3PXD2B, SH3RF1, SH3RF2, SH3RF3, SH3TC1, SH3TC2, SH3YL1, SHANK2, SHB, SHC3, SHFL, SHISA5, SHLD2, SHMT1, SHMT2, SHPRH, SHROOM1, SHROOM2, SIAH2, SIGIRR, SIGLEC8,
SIK1, SIL1, SIMC1, SIN3A, SINHCAF, SIPA1, SIPA1L1, SIRAL2, SIRT2, SKA1, SKAP1, SKAP2, SKIC2, SKIC3, SKP2, SLAMF9, SLC10A5, SLC10A7, SLC11A2, SLC12A1, SLC14A1, SLC16A3, SLC16A7, SLC17A3, SLC17A9,
SLC19A1, SLC1A1, SLC20A1, SLC22A3, SLC22A5, SLC23A2, SLC24A1, SLC25A10, SLC25A11, SLC25A12, SLC25A13, SLC25A15, SLC25A21, SLC25A22, SLC25A23, SLC25A24, SLC25A29, SLC25A3, SLC25A37, SLC25A43, SLC25A46, SLC26A9, SLC27A1, SLC27A3, SLC27A5,
SLC29A1, SLC29A2, SLC2A1, SLC2A11, SLC2A14, SLC2A3, SLC2A4RG, SLC2A6, SLC30A5, SLC30A7, SLC31A2, SLC34A2, SLC35B2, SLC35B4, SLC35D2, SLC35D4, SLC35E2A, SLC35E3, SLC35F3, SLC35H1, SLC36A4, SLC37A2, SLC37A4, SLC38A1, SLC38A2,
SLC38A4, SLC38A6, SLC38A7, SLC39A10, SLC39A11, SLC39A14, SLC39A3, SLC39A4, SLC43A1, SLC43A3, SLC44A1, SLC44A2, SLC45A3, SLC45A4, SLC46A1, SLC48A1, SLC49A3, SLC67A1, SLC6A15, SLC6A9, SLC71A1, SLC71A2, SLC75A1, SLC7A1, SLC7A2,
SLC7A5P1, SLC7A6, SLC7A8, SLC8A3, SLC9A1, SLC9A6, SLC9A7, SLCO1B1, SLCO1B3, SLCO1B7, SLCO3A1, SLIRP, SLITRK5, SLMAP, SLX4, SLX9, SMAD2, SMAD3, SMAD5, SMAGP, SMAP1, SMARCA1, SMARCA2, SMARCA4, SMARCA5,
SMARCAD1, SMARCB1, SMARCC1, SMARCC2, SMARCD1, SMC1A, SMC3, SMC4, SMC6, SMCHD1, SMCO3, SMG6, SMG9, SMIM11, SMIM15, SMIM26, SMIM29, SMIM7, SMIM8, SMN1, SMN2, SMS, SMTN, SMUG1, SMURF2,
SMYD2, SMYD3, SNAI2, SNAP23, SNAR-A1, SNCAIP, SNCB, SNCG, SND1, SNHG11, SNHG4, SNHG5, SNORA33, SNORA70, SNORD14D, SNORD36A, SNORD36C, SNORD38B, SNORD42A, SNORD56B, SNPH, SNRNP35, SNRNP40, SNRNP48, SNRPA,
SNRPB, SNRPC, SNRPD1, SNRPD2, SNRPE, SNRPF, SNTB1, SNU13, SNURF, SNX1, SNX10, SNX13, SNX14, SNX15, SNX21, SNX24, SNX25, SNX3, SNX5, SNX6, SNX7, SNX8, SOCS2, SOCS3, SOHLH2,
SORBS2, SORD, SORT1, SOS2, SOX12, SOX15, SP100, SP110, SP140, SP8, SPAG16, SPAG5, SPAG7, SPAG8, SPAG9, SPART, SPAST, SPATA20, SPATC1L, SPATS2, SPATS2L, SPC25, SPDEF, SPDYE1, SPEF2,
SPEG, SPEM2, SPEN, SPG21, SPHAR, SPHK2, SPIDR, SPIN1, SPIN3, SPIRE1, SPIRE2, SPOCD1, SPOP, SPOPL, SPPL3, SPR, SPRED1, SPRN, SPRR1B, SPRY1, SPRY2, SPSB2, SPTBN1, SPTBN2, SQLE,
SQOR, SRBD1, SRC, SRCAP, SRD5A3, SREBF1, SREK1, SRGAP1, SRGAP2, SRI, SRM, SRP72, SRP9, SRPK1, SRPK2, SRPX, SRRM1, SRSF1, SRSF10, SRSF11, SRSF2, SRSF3, SRSF4, SRSF6, SRSF9,
SS18, SSB, SSBP1, SSBP3, SSH1, SSH2, SSMEM1, SSNA1, SSR1, SSR2, SSR3, SSRP1, SSU72, SSX3, ST13P4, ST3GAL3, ST3GAL4, ST3GAL5, ST6GAL1, ST6GALNAC4, ST6GALNAC6, ST7, ST8SIA4, STAG1, STAG2,
STAP2, STARD10, STARD13, STARD3NL, STARD7, STAT5A, STAT5B, STAU2, STEAP1, STEAP3, STH, STIL, STIP1, STK11, STK16, STK17A, STK24, STK25, STK3, STK32C, STK33, STK39, STK40, STMN1, STN1,
STPG2, STRA6, STRADA, STRAP, STRBP, STRN3, STRN4, STT3B, STUB1, STUM, STX17, STX1A, STX2, STX4, STX7, STX8, STXBP6, SUCLG2, SUGP2, SULT1C3, SUMF1, SUMF2, SUMO2, SUN1, SUN2,
SUN3, SUOX, SUPT16H, SUPT20H, SUPT3H, SVIL, SYCP2L, SYDE1, SYN1, SYNCRIP, SYNDIG1, SYNE2, SYNE3, SYNGR1, SYNJ2, SYNJ2BP, SYPL1, SYT1, SYT15, SYT16, SYTL1, SYTL3, SYTL5, TAB1, TAB2,
TACC2, TACR1, TADA1, TADA2A, TADA3, TAF1, TAF1A, TAF1B, TAF1D, TAF1L, TAF4, TAF6, TAF6L, TAFAZZIN, TAL1, TALDO1, TAMM41, TAOK1, TAOK2, TARBP1, TARBP2, TARDBP, TARS1, TARS2, TAS1R2,
TAS2R10, TAS2R14, TAS2R19, TAS2R38, TAS2R40, TAS2R43, TAS2R9, TASOR, TASP1, TATDN1, TATDN3, TBC1D14, TBC1D16, TBC1D17, TBC1D19, TBC1D2, TBC1D22A, TBC1D25, TBC1D3C, TBC1D4, TBC1D5, TBC1D7, TBC1D8B, TBC1D9B, TBCA,
TBCB, TBCE, TBCK, TBL1X, TBL1XR1, TBL2, TBL3, TBX1, TBX5, TBX6, TCAIM, TCEA1, TCEA3, TCEAL1, TCEAL8, TCEAL9, TCERG1, TCF12, TCF20, TCF23, TCF25, TCF3, TCF7, TCF7L2, TCFL5,
TCHP, TCIM, TCIRG1, TCL1B, TCOF1, TCP1, TCP10L, TDP1, TDRD3, TEAD1, TEAD2, TEAD4, TECPR1, TENM3, TENT2, TENT4A, TERC, TERT, TET2, TEX19, TEX261, TFAP2C, TFAP4, TFB1M, TFB2M,
TFCP2, TFDP1, TFPI, TGFA, TGFB1I1, TGFBR2, TGFBR3, TGIF1, TGM2, TGM5, TGS1, THADA, THAP11, THAP12, THAP2, THAP4, THAP8, THBD, THEM4, THEM6, THOC1, THOC3, THOC6, THOC7, THOP1,
THRA, THRAP3, THRB, THUMPD1, THUMPD2, THUMPD3, THYN1, TIA1, TIAM1, TICAM1, TIFA, TIGD3, TIGD5, TIMCC, TIMM17B, TIMM23, TIMM44, TIMM9, TIMP2, TIPARP, TIPE1, TIPRL, TJP1, TK2, TKFC,
TKT, TLCD3A, TLCD5, TLE1, TLE2, TLE5, TLK1, TLN2, TLR3, TLR6, TM4SF1, TM4SF19, TM7SF3, TMA16, TMBIM4, TMC5, TMC7, TMCC1, TMCC3, TMCO6, TMED10, TMED3, TMED9, TMEM106B, TMEM106C,
TMEM109, TMEM123, TMEM126A, TMEM126B, TMEM128, TMEM131, TMEM131L, TMEM135, TMEM138, TMEM141, TMEM143, TMEM144, TMEM145, TMEM147, TMEM14A, TMEM14B, TMEM14C, TMEM14EP, TMEM150A, TMEM151A, TMEM154, TMEM163, TMEM165, TMEM167A, TMEM171,
TMEM176B, TMEM177, TMEM18, TMEM184B, TMEM185A, TMEM185B, TMEM186, TMEM201, TMEM209, TMEM214, TMEM215, TMEM216, TMEM219, TMEM223, TMEM240, TMEM242, TMEM244, TMEM248, TMEM25, TMEM254, TMEM255B, TMEM256, TMEM259, TMEM39A, TMEM39B,
TMEM41B, TMEM42, TMEM44, TMEM45A, TMEM54, TMEM62, TMEM63A, TMEM67, TMEM69, TMEM70, TMEM71, TMEM80, TMEM8B, TMEM9, TMF1, TMPRSS15, TMPRSS3, TMSB4X, TMT1A, TMT1B, TMTC3, TMTC4, TMX1, TMX2, TNC,
TNFRSF14, TNFRSF18, TNFRSF1A, TNFRSF21, TNFRSF4, TNFRSF6B, TNFSF12, TNIK, TNIP1, TNNT1, TNP1, TNPO1, TNRC6A, TNS1, TNS2, TNS3, TOM1L1, TOM1L2, TOMM20, TOMM40, TOMM5, TOMM7, TOP1MT, TOP2A, TOP2B,
TOR1AIP1, TOR4A, TOX2, TP53I11, TPCN2, TPD52, TPD52L1, TPD52L2, TPK1, TPM1, TPM4, TPP2, TPPP3, TPR, TPST1, TPST2, TPT1, TPX2, TRA2B, TRABD, TRADD, TRAF3, TRAF5, TRAF7, TRAK1,
TRAK2, TRAM2, TRAP1, TRAPPC11, TRAPPC3, TRAPPC5, TRAPPC9, TRDMT1, TREML3P, TRERF1, TRIAP1, TRIB2, TRIB3, TRIM10, TRIM14, TRIM16, TRIM3, TRIM32, TRIM33, TRIM34, TRIM37, TRIM47, TRIM6, TRIM61, TRIM65,
TRIM69, TRIM8, TRIM9, TRIO, TRIOBP, TRIP10, TRIP12, TRIP13, TRIT1, TRMO, TRMT10C, TRMT11, TRMT112, TRMT13, TRMT1L, TRMT2B, TRMT61B, TRNT1, TROAP, TRPC4AP, TRPC6, TRPM3, TRPM7, TRPS1, TRPV1,
TRRAP, TRUB1, TSC22D1, TSEN15, TSEN2, TSFM, TSGA13, TSHB, TSHZ1, TSKU, TSLIG3A, TSNARE1, TSPAN1, TSPAN14, TSPAN15, TSPAN4, TSPAN5, TSPAN6, TSPAN9, TSPO, TSR3, TTC1, TTC12, TTC27, TTC3,
TTC31, TTC38, TTC39C, TTC5, TTC7B, TTC8, TTK, TTLL1, TTLL11, TTLL12, TTLL4, TTLL5, TTTY10, TTTY14, TTTY2, TTTY6B, TTTY8, TTYH3, TUBA3E, TUBB, TUBE1, TUBG1, TUBGCP2, TUBGCP3, TULP4,
TUSC1, TUT4, TWF1, TWF2, TXNDC11, TXNL1, TXNRD1, TXNRD2, TYSND1, TYW1, U2AF1, UAP1, UAP1L1, UBA2, UBA5, UBA6, UBAC1, UBAC2, UBAP2L, UBASH3B, UBC, UBE2C, UBE2D2, UBE2D4, UBE2E2,
UBE2E3, UBE2F, UBE2G1, UBE2J1, UBE2J2, UBE2L6, UBE2MP1, UBE2O, UBE2R2, UBE2S, UBE2V1, UBE2V2, UBE3A, UBE3C, UBE3D, UBE4B, UBL4A, UBL7, UBLCP1, UBQLN1, UBR1, UBR3, UBR4, UBR5, UBTFL1,
UBXN11, UBXN6, UBXN7, UCHL5, UCK1, UCK2, UCKL1, UFC1, UFSP2, UGCG, UGGT1, UHRF2, UIMC1, ULBP3, UMOD, UMODL1, UNC13D, UNC45B, UNC50, UNC93B1, UNG, UNKL, UQCC2, UQCR11, UQCRC1,
UQCRC2, UQCRH, URB2, URI1, USF2, USO1, USP1, USP10, USP12, USP13, USP14, USP15, USP16, USP19, USP21, USP24, USP25, USP32, USP34, USP35, USP4, USP40, USP42, USP44, USP47,
USP48, USP5, USP6NL, USP7, USPL1, UTP11, UTP14A, UTP18, UTP20, UTRN, UVSSA, VAMP2, VAMP4, VAMP7, VAMP8, VAPB, VARS1, VARS2, VCL, VDAC1, VDAC3, VEGFB, VEPH1, VEZF1, VEZT,
VGLL4, VHL, VIPR1, VIRMA, VLDLR, VMA21, VOPP1, VPS13A, VPS13B, VPS13C, VPS13D, VPS16, VPS26B, VPS26C, VPS28, VPS29, VPS33A, VPS33B, VPS35L, VPS36, VPS37D, VPS41, VPS4A, VPS50, VPS54,
VPS72, VPS8, VRK2, VTA1, VTI1B, VWA1, VWA8, VWDE, VXN, WAC, WAPL, WASF3, WASHC2C, WASHC3, WASHC5, WDFY1, WDFY2, WDFY3, WDHD1, WDPCP, WDR1, WDR11, WDR12, WDR18, WDR24,
WDR35, WDR36, WDR37, WDR38, WDR4, WDR41, WDR5, WDR54, WDR55, WDR62, WDR7, WDR70, WDR72, WFDC3, WFDC5, WIPF1, WIPI1, WLS, WNT10B, WNT5A, WNT5B, WNT7B, WRAP73, WRN, WSB2,
WT1, WWC1, WWC2, WWOX, WWP1, XKR6, XKR8, XPA, XPNPEP1, XPO1, XPO4, XPO6, XPO7, XPOT, XRCC4, XRCC5, XRCC6, XRN1, XRN2, XXYLT1, XYLB, XYLT2, YAF2, YARS1, YBEY,
YDJC, YEATS2, YEATS4, YIF1B, YPEL3, YTHDC2, YTHDF1, YWHAB, YWHAE, ZBED1, ZBED3, ZBED4, ZBTB14, ZBTB20, ZBTB33, ZBTB38, ZBTB39, ZBTB4, ZBTB46, ZBTB47, ZBTB7C, ZC3H12B, ZC3H14, ZCCHC7, ZCCHC9,
ZDHHC18, ZDHHC6, ZDHHC8, ZEB1, ZFAND1, ZFAND3, ZFHX3, ZFHX4, ZFP36L1, ZFP69B, ZFTRAF1, ZFX, ZFYVE28, ZGPAT, ZHX3, ZKSCAN3, ZMIZ1, ZMIZ2, ZMYM1, ZMYM3, ZMYM4, ZMYM6, ZMYND11, ZMYND19, ZMYND8,
ZNF106, ZNF112, ZNF146, ZNF148, ZNF169, ZNF174, ZNF18, ZNF182, ZNF185, ZNF205, ZNF219, ZNF22, ZNF23, ZNF236, ZNF248, ZNF25, ZNF257, ZNF260, ZNF277, ZNF280D, ZNF282, ZNF286A, ZNF30, ZNF300P1, ZNF32,
ZNF337, ZNF33A, ZNF33B, ZNF358, ZNF37A, ZNF395, ZNF396, ZNF407, ZNF414, ZNF428, ZNF438, ZNF444, ZNF45, ZNF451, ZNF467, ZNF480, ZNF485, ZNF507, ZNF511, ZNF512B, ZNF516, ZNF518B, ZNF521, ZNF555, ZNF556,
ZNF581, ZNF585A, ZNF586, ZNF598, ZNF608, ZNF609, ZNF618, ZNF654, ZNF655, ZNF658, ZNF677, ZNF678, ZNF691, ZNF692, ZNF696, ZNF74, ZNF746, ZNF765, ZNF771, ZNF776, ZNF777, ZNF784, ZNF792, ZNF804A, ZNF835,
ZNF839, ZNHIT6, ZNRF3, ZRANB2, ZSCAN2, ZSCAN31, ZSCAN9, ZW10, ZWILCH, ZYG11B, ZZZ3

Set: doxorubicin homo sapiens gpl6947 gse25741 chdir
Study: GSE25741
